# Mouse lung 3 months vs 9 months GSE27964 aging:337

Organism: Mus musculus
Source: Enrichr library Aging Perturbations from GEO
Set type: genes differentially expressed between older and younger samples
Resource: http://www.ncbi.nlm.nih.gov/geo/

Up-regulated or higher (281):
4930453N24Rik, 4930486L24Rik, 9330162L04Rik, 9430064K01Rik, A130038J17Rik, Abcb1b, Acer3, Ackr3, Actc1, Actg2, Actn1, Adamts4, Adamts9, Adamtsl4, Adcy4, Adrb2, Agrp, Akap14, Akr1b8, Alox12, Alpl, Amigo2, Ankrd1, Aoc1, Apol11b,
Apol9a, Apol9b, Asns, Ass1, Atf3, Atf4, BC021614, BC037034, BC048546, Bcl2l1, Bcl6b, Bean1, Capn5, Caskin2, Ccdc184, Ccdc86, Ccl12, Ccl19, Ccl8, Ccm2l, Ccn1, Ccn2, Ccnd1, Ccr6, Cd177,
Cd274, Cd72, Cd93, Cdc42bpb, Cdc42ep4, Cdkn1a, Cdr2, Cfb, Cfl1, Ch25h, Chia1, Cimap1b, Cipc, Cirbp, Clec12b, Cltb, Cmpk2, Col18a1, Coxfa4l3, Csprs, Csrnp1, Ctps1, Ctsh, Ctsk, Cttnbp2nl,
Cxcl10, Cxcl13, Cxcl9, D6Mit97, Dapk3, Ddah1, Dhh, Dll1, Dusp8, E2f4, Ecm1, Ehbp1l1, Eif2ak2, Emp1, Eng, Eno4, Epha2, Erdr1x, F2rl2, F5, Fam107a, Fam167a, Fan1, Fbxo2, Fcgr4,
Fermt3, Fkbp5, Fmnl2, Fosb, G6B, Gadd45g, Gbp3, Gdf15, Glycam1, Gm12250, Got1l1, Gp1bb, Gp5, Gp6, Gp9, Gpx2, Gsta1, Gsta2, Gtpbp6, H2-M2, Helz2, Hmgcs2, Hoga1, Hs3st3a1, Hsd17b7,
Id1, Ifit3, Igfbp2, Ighg1, Igtp, Il4i1, Ipo4, Irf7, Isg15, Isg20, Itga2b, Itga3, Klf4, Krt18, Krt19, Krt7, Krt80, Lama5, Lat, Lgals4, Limk1, Lipf, Lpar1, Lrrc36, Ly6c1,
Lyve1, Mab21l4, Maff, Map3k6, Mat1a, Mcam, Mdh1b, Mfsd2a, Mmp3, Mpl, Mt2, Mthfd2, Mx2, Myh6, Myrip, Mzb1, Nde1, Nes, Nfe2, Nfkbib, Nherf2, Nkd2, Nlrc5, Nos3, Nppb,
Nrgn, Nrip3, Nuak2, Oas2, Oasl1, Oasl2, Pcdh1, Pdk4, Phf11a, Phf11d, Phlda1, Picalm, Pitpna, Pkn3, Plat, Plau, Plaur, Plek, Plk3, Plpp1, Plxna2, Pmvk, Pou2af1, Ppbp, Ppp1r15a,
Prg2, Prmt8, Prr29, Prr3, Prx, Prxl2a, Ptges3, Pvr, Pxdc1, Qsox1, Rapgef3, Rasl11a, Rassf1, Reep1, Reg3g, Rgcc, Rgs11, Rgs9, Rhoc, Rin1, Rin3, Riox1, Rnf213, Rras2, Rsad2,
Rtl8a, S100a10, Scart1, Sdcbp2, Sele, Selp, Sema3f, Sema7a, Serpina3f, Serpina3g, Serpina3m, Sgk1, Sgms1, Spp1, Slc10a6, Slc25a25, Slc2a3, Slc6a2, Slc6a4, Snhg11, Snora65, Socs3, Sp140l2, Spry4, Stat2,
Stx1a, Syt5, Tatdn2, Tcf23, Tent5b, Thbs1, Tinagl1, Tmem45b, Tmem82, Tnfaip3, Tnfrsf12a, Treml1, Trim16, Trim30a, Trmt61a, Tspan11, Tuba1a, Tubb1, Ubd, Uchl1, Upp1, Usp18, Usp43, Vapa, Vcl,
Vegfc, Wnt7a, Wsb1, Xtbd1, Zbtb16, Zxda

Down-regulated or lower (319):
Tnnt3, Crct1, Tyrobp, Lgals7, Chst2, 2300002M23Rik, Ncald, Cacng1, Npw, Spon2, Cysrt1, H19, Myh4, Ly6g6c, Tpm2, Ccdc3, Rpp25, Lce1a1, Mrgprf, Myl3, Smtnl1, Fignl1, Dbp, Krt4, Pcdha7,
Cpm, Lamp3, Il1b, Cited2, 2810025M15Rik, Calm4, Abhd4, Evpl, Vkorc1, Selenop, Tet1, Fcmr, Thbs3, Adgre1, Lce1b, Lce3c, P3h3, Capns2, Gm94, Serpinb11, Lce3f, Lypd5, Stmn1, Cox7a2l, Saa1,
Tcap, Gab1, Ccng2, Pdlim3, Vsnl1, Cnfn, Agtrap, Ccl9, Bmf, Lrrn1, Klhl41, H1f10, Pdzk1ip1, Sim2, Prkra, Snhg18, Trf, Bmp3, Rbp2, Ociad2, 8430426J06Rik, Slc2a4, Pid1, Gmcl1, 2210011G09Rik,
Rasd2, Rtn2, Nrep, Fzd7, Krt23, Tspan18, Ppp1r3c, Gm14207, Srpx2, Rdm1, Myl1, Slc38a5, Alox12b, Arg1, Mylpf, Myh8, Pgam2, Defb14, Efna1, Tinag, Fmo1, Ogn, Lce1a2, Wfdc17, HIST1H2AP,
Tspan12, Antxr1, Krtdap, Fam25a, Myoz1, Saa3, Lce1m, Lce1d, Ckm, Lce3a, Col4a5, Ccl24, Ak1, Cox8b, Scn7a, Hspb6, Olfml1, Ltc4s, Fstl1, Htra3, Mt4, Cxcl2, Clec7a, Rpl3l, Adcy8,
2610035D17Rik, Mmp9, Pcolce2, Ccnb1, Rnase4, Rac3, Neu2, Krt13, Elfn1, Fam171a2, Copg2os2, Esm1, Pon1, Ccl6, Acod1, Mmp2, Ddit4l, Acta1, Cxcr4, Tnnc2, Eno3, Lce1f, H2ac13, Fxyd3, Cmya5,
Psapl1, F10, Atp2a1, H2ac15, Klk8, Ube2a, Ndnf, Actn3, Abca8a, Atp1a2, Pygm, Mustn1, Capn6, Meox2, Myf6, Pcdh17, Myh1, Phex, Pla2g1b, Mfap5, Golga4, Nccrp1, Cenps, Fcna, Plac9,
Mb, Igfbp3, Ucp1, Cox7a1, Clec11a, Elovl4, Marveld1, Sell, H2ac12, Adh1, Lcp1, Clec3b, Dpt, Loricrin, Tnfrsf11b, A730054J21Rik, Lce1i, Frrs1, Acaa1b, Ccno, Grp, Sprr1b, Gpx7, Fam180a, Eef1a2,
Fzd2, 1110002E22Rik, Itgb5, H2ac7, Apoc1, Kprp, Rptn, Tmem64, Eef1akmt1, Pof1b, H2ac22, Cpe, Ca3, Supt4b, Prickle1, Hmcn1, Rflna, Klk14, Lrrc14b, Grcc10, Lypd3, Ppp1r27, Klhl40, Ednrb, Col1a2,
Slurp1, Aplnr, Clca1, Aurkb, Col4a3, Hrc, Col1a1, Lce1c, Wnt3a, Bdh2, Serpinb3a, Gpx8, Rgs5, Wfdc1, Krt15, Ube2h, Defb4, Chad, Bex2, Tnni2, Aard, Snai2, H2ac10, Calml3, Klk10,
Itih4, Lce3e, Tgm3, Pvalb, Tmem86a, Lce3b, Rtkn2, Pcdhac2, H2az2, Tmod4, Ryr1, Fam162b, Krt14, Art4, Tcf19, Gucy1b1, Pygl, Tril, Armcx1, Trim72, Sprr3, Dok2, Pitpnc1, H2ac11, Lrat,
Serpinb12, Mamdc2, Acer2, Tceal5, Pclaf, Mybpc2, Inmt, Fgf7, Serpinb2, Hey1, Kif22, Cdsn, Ldaf1, 6720427H10Rik, Mettl24, Mir503hg, Ndn, Pamr1, Gpr87, Tmprss11a, Pkp1, Ankrd23, H2ac20, Nr1d1, Folr2,
Fez1, Pfkm, Prr5l, Asprv1, Atp1b2, Ccl3, Tff2, Ampd1, Ly6d, Isl1, Pbk, Lum, 2610203C22Rik, Prelp, Clec4d, Ccl4, Lyz1, Etv5, Birc5

Study: GSE27964
